CPC008 A549 6H-ncgc00182371-01-10.0
Homo sapiens, Enrichr library LINCS L1000 Chem Pert

Set type: genes differentially expressed after treatment with a drug or compound
Resource: https://clue.io/

Up-regulated or higher (40):
ADCY2, ANGPT2, DBH, COPZ2, PKLR, HLF, AFF1, IFNA14, HSP90B1, AQP1, PTK2B, BMP7, PHKB, CLEC4A, LMO4, TANK, H3C11, HK2, IGHM, MELK, GMPPA, CD80, PPCDC, CLDN7, G3BP1,
CD40, HSPH1, ALG8, AP3S2, HEBP1, CASP1, GINS3, WASHC3, SOX11, SYK, ALDH18A1, HLTF, MNAT1, FGFR3, DICER1

Down-regulated or lower (31):
ABCG1, ADAMTS7, ANGPT2, ANGPTL4, ANK2, ARTN, ASB4, CACNA1I, CAPNS1, CDC42BPA, CDKN1C, CREBBP, DAXX, DPP6, DRD1, FAM234B, FXR1, GABRA4, GFPT1, GOLGB1, GP2, GPRASP3, HLA-DRA, LPGAT1, PFKL,
RAI14, SESN1, ZRSR2, ZSCAN12, ZSCAN16, ZYX
